Organism: Mus musculus
Source: Enrichr library HDSigDB Mouse 2021
Set type: gene signatures collected for Huntington's disease research
Resource: https://www.hdinhd.org/

Genes (27):
Barx1, Bnc2, Ccnd1, Cdc50b, Cdkn2a, Dmrt3, Dsp, Eomes, Foxd1, Hoxc10, Irx2, Irx3, Irx5, Nkx6-1, Onecut2, Pitx2, Pou4f1, Pou4f2, Sfmbt2, Shox2, Six6, Skor1, Tal1, Tbx2, Twist1,
Vgll2, Wt1

Gene list: Bivalent H3K27me3 And H3K4me3-enriched Genes Up-Regulated In 3 Mon PRC2 Deficient Mice PMID27526204
Study: PMID:27526204
